Increased/decreased resistance to virus in Vero-E6|VERO C1008, Virus:  Influenza A virus (IAV: Orthomyxovirus A/WSN/1933) 0.1 MOI
Chlorocebus sabaeus, BioGRID ORCS

The viral screen identified genes that confer resistance (pro-viral) or sensitization (anti-viral) when targeted by sgRNAs, with a minimum FDR of 0.03 for non-targeting controls. These are indicated by a positive Z-score for enrichment (pro-viral genes knocked out) or depletion (anti-viral genes knocked out), respectively.

Cells: Vero-E6|VERO C1008 (African green monkey kidney cell line)
Setup: Virus Exposure, 7 Days, Virus:  Influenza A virus (IAV: Orthomyxovirus A/WSN/1933) 0.1 MOI
Phenotype: response to virus
Library: CRISPRn subpool library (CP1564) (Wilen, 2020) (CRISPRn, knockout, Cas9-v2)
Format: Pool, positive and negative selection
Genes scored: 729
Analysis: Delta Z scores
Hit criterion: Score.1 (Z-score) > 2.17 OR Score.1 (Z-score) < -2.17
Study: Wei J (2020), PMID 33147444

Hits (199):
- EMC7: Z-score 12
- CMTR1: Z-score 9.28
- P2RX5-TAX1BP3: Z-score 6.81
- EMC6: Z-score 6.81
- ELMO2: Z-score 6.53
- EMC3: Z-score 5.64
- DPM1: Z-score 5.58
- CAB39: Z-score 5.58
- SRRD: Z-score 5.58
- RPS11P5: Z-score 5.17
- PMVK: Z-score 5.04
- PHF6: Z-score 4.69
- PIGH: Z-score 4.33
- PHIP: Z-score 4.02
- MVK: Z-score 3.88
- RBX1: Z-score 3.82
- RPS11: Z-score 3.66
- NSMCE2: Z-score 3.61
- PIGV (phosphatidylinositol glycan anchor biosynthesis class V): Z-score 3.27
- UBXN7: Z-score 3.23
- RAC1P4: Z-score 3.19
- TASOR: Z-score 3.16
- RAC1 (Rac family small GTPase 1): Z-score 3.05
- CRKL: Z-score 2.88
- PIGP: Z-score 2.86
- ERCC3: Z-score 2.85
- EIF4G2: Z-score 2.83
- IDI1P1: Z-score 2.82
- PGAP2: Z-score 2.69
- LDB1: Z-score 2.51
- GZF1: Z-score 2.49
- EMC2: Z-score 2.49
- TOMM20P1: Z-score 2.44
- CBX4: Z-score 2.28
- BMPR2: Z-score 2.24
- TRAF3: Z-score 2.22
- KMT2D: Z-score 2.22
- H3-5: Z-score 2.21
- LEFTY2: Z-score 2.21
- ONE_INTERGENIC_SITE_21: Z-score 2.17
- MRPS6: Z-score -2.17
- SLAMF1: Z-score -2.18
- SMAD4: Z-score -2.24
- NO_SITE_11: Z-score -2.24
- SLC4A4: Z-score -2.25
- ONE_INTERGENIC_SITE_42: Z-score -2.26
- MRPL16: Z-score -2.29
- GTF2H2C: Z-score -2.29
- H2AZ1: Z-score -2.3
- RPS21: Z-score -2.32
- EMSY: Z-score -2.32
- POTENTIALLY_ACTIVE_2: Z-score -2.32
- TARDBP: Z-score -2.34
- ELP1: Z-score -2.34
- NO_SITE_7: Z-score -2.35
- MRPS33: Z-score -2.36
- MRPL38: Z-score -2.36
- ORC5: Z-score -2.36
- LOC112268131: Z-score -2.37
- TEDC1: Z-score -2.39
- TKT: Z-score -2.39
- KDM8: Z-score -2.4
- TOPORS: Z-score -2.42
- MRPS34: Z-score -2.42
- INACTIVE_5T_2: Z-score -2.42
- GEMIN2: Z-score -2.44
- RPEL1: Z-score -2.44
- PIAS1: Z-score -2.45
- TIMM10: Z-score -2.45
- ATG4B: Z-score -2.45
- MRPL30: Z-score -2.46
- NO_SITE_8: Z-score -2.46
- REG1A: Z-score -2.48
- ONE_INTERGENIC_SITE_16: Z-score -2.49
- PHC2: Z-score -2.49
- TARDBPP1: Z-score -2.5
- INHBE: Z-score -2.5
- ASF1A: Z-score -2.52
- DCPS: Z-score -2.53
- MRPL19: Z-score -2.54
- FNTB: Z-score -2.56
- PGGT1BP2: Z-score -2.58
- DSCC1: Z-score -2.59
- UROD (uroporphyrinogen decarboxylase): Z-score -2.6
- TSFM: Z-score -2.61
- IDI1: Z-score -2.63
- SMC5: Z-score -2.65
- PFDN5 (prefoldin subunit 5): Z-score -2.68
- CDIPT (CDP-diacylglycerol--inositol 3-phosphatidyltransferase): Z-score -2.68
- PCGF1: Z-score -2.71
- GTF3C3: Z-score -2.71
- ZMYM2: Z-score -2.8
- PGGT1B: Z-score -2.81
- POP5: Z-score -2.82
- KDM3B: Z-score -2.85
- DDX42: Z-score -2.85
- CTU2: Z-score -2.87
- FARS2: Z-score -2.88
- GEMIN2P2: Z-score -2.88
- VEZT: Z-score -2.88
- RB1CC1: Z-score -2.89
- FBXO22: Z-score -2.93
- GMPS: Z-score -2.93
- ELP6: Z-score -2.96
- FEN1: Z-score -2.98
- POLR1E (RNA polymerase I subunit E): Z-score -2.98
- TRMT61A: Z-score -2.99
- MRPS7: Z-score -3.02
- CHURC1-FNTB: Z-score -3.03
- ARL2-SNX15: Z-score -3.06
- ARL2: Z-score -3.06
- NARS2: Z-score -3.06
- CCNH: Z-score -3.07
- INACTIVE_4T_11: Z-score -3.07
- EPC2: Z-score -3.1
- ZNF250: Z-score -3.13
- HSCB: Z-score -3.15
- CABIN1: Z-score -3.15
- NO_SITE_12: Z-score -3.15
- STN1: Z-score -3.17
- SRSF7: Z-score -3.18
- HSPA14: Z-score -3.21
- HEMK2: Z-score -3.29
- PPP1R8: Z-score -3.3
- INACTIVE_5T_3: Z-score -3.33
- RHOA: Z-score -3.4
- MRPL37 (mitochondrial ribosomal protein L37): Z-score -3.44
- TRIP12: Z-score -3.46
- GLMN: Z-score -3.47
- NDOR1: Z-score -3.48
- MRPL47: Z-score -3.48
- MRPL17: Z-score -3.49
- MRPL3: Z-score -3.49
- MRPS30: Z-score -3.5
- BIRC6: Z-score -3.5
- LOC100128540: Z-score -3.51
- KAT14 (lysine acetyltransferase 14): Z-score -3.53
- RAD50: Z-score -3.58
- LARS2: Z-score -3.59
- LOC103230584: Z-score -3.62
- OTOL1: Z-score -3.7
- HARS2: Z-score -3.75
- PSME3: Z-score -3.77
- XPO5: Z-score -3.86
- DERPC: Z-score -3.89
- TFDP1: Z-score -3.89
- DOHH: Z-score -3.91
- TWNK: Z-score -3.93
- MRPS27 (mitochondrial ribosomal protein S27): Z-score -3.98
- EP300: Z-score -4.02
- NUP133: Z-score -4.06
- EARS2: Z-score -4.08
- PALS1: Z-score -4.1
- MRPL2 (mitochondrial ribosomal protein L2): Z-score -4.1
- RCOR1: Z-score -4.12
- AARS2: Z-score -4.12
- NXT1 (nuclear transport factor 2 like export factor 1): Z-score -4.25
- URM1: Z-score -4.3
- NSMCE4A: Z-score -4.33
- SSBP1: Z-score -4.33
- MRPL34: Z-score -4.42
- PKMYT1: Z-score -4.47
- NSMCE3: Z-score -4.55
- WDR55: Z-score -4.55
- KDM1A: Z-score -4.67
- PRDX1: Z-score -4.83
- SLC25A26: Z-score -4.88
- PTK2 (protein tyrosine kinase 2): Z-score -4.95
- SKP1: Z-score -4.99
- MRPL13: Z-score -5.15
- TAF13: Z-score -5.16
- CDS2: Z-score -5.2
- EIF2AK4: Z-score -5.21
- FH (fumarate hydratase): Z-score -5.31
- PXN: Z-score -5.32
- DENR: Z-score -5.36
- MRPL57: Z-score -5.45
- RNASEH2B: Z-score -5.45
- VPS72: Z-score -5.45
- ATG10: Z-score -5.62
- ELP2: Z-score -5.63
- FDXR: Z-score -5.77
- ATG7: Z-score -5.81
- TFRC: Z-score -5.88
- SMARCA4: Z-score -5.96
- ILK: Z-score -6.13
- ATG3: Z-score -6.25
- SNRNP40: Z-score -6.32
- SMARCD1: Z-score -6.37
- RPE: Z-score -6.73
- CREBBP (CREB binding lysine acetyltransferase): Z-score -6.77
- UBA6: Z-score -6.81
- KEAP1: Z-score -7.02
- WRAP53: Z-score -7.16
- TPI1: Z-score -7.46
- HIRA: Z-score -8.04
- NUDCD3: Z-score -8.06
- VPS13D: Z-score -8.29
- TAF5L: Z-score -10.9
